# Crebbp Increases Hdac Pituitary GSE117549 1

Organism: Mus musculus
Source: Enrichr library RNAseq Automatic GEO Signatures Mouse
Set type: genes differentially expressed between conditions of a GEO RNA-seq study

Up-regulated or higher (250):
1700001O22Rik 1810062G17Rik 2900026A02Rik 9930012K11Rik Adgrg1 AI837181 Aldh4a1 Alg12 Anxa6 Ap5s1 Apobec1 Arf4 Arfgap3 Arid3a B330016D10Rik Bbc3 Btg2 Btnl9 C1rl Casp12 Ccdc149 Ccdc80 Ccpg1 Cd164 Cda
Cfap144 Chga Chrnb1 Chst12 Cln3 Col11a2 Comt Cox6b2 Cped1 Creld2 Crlf1 Ctf1 Ctnnbl1 Ctsb D930048N14Rik Ddx47 Dennd2b Derl1 Derl3 Dguok Dio1 Dnai1 Dnajb9 Dnajc25 Dnal4
Dpagt1 Eef2kmt Efemp2 Efna1 Efs Emcn Emp3 Enho Enpep Entpd3 Ephx1 Eps8l2 Erp44 Fahd1 Fam167b Fam241a Fam43a Fam98a Fbxl16 Fgd2 Fgfr2 Fkbp11 Fkbp7 Fmo2 Fpgs
Frey1 Fut1 Gbp2b Gcat Gimap4 Gli2 Gm10036 Gm10221 Gm10243 Gm12901 Gm13123 Gm13394 Gm13456 Gm14165 Gm17546 Gm20257 Gm5436 Gm5822 Gm5869 Gm7293 Gm7862 Gm8199 Gm9625 Gm9958 Gnat2
Gorasp2 Gpr108 Gsap Guca1b H13 Hagh Hid1 Hpcal1 Icam2 Ier5l Ifi27l2a Ifrd2 Igf2bp2 Isg20 Kcnip3 Kcnq4 Kdr Klk1 Lamb2 Large2 Lgals12 Lman1 Lrrc10b Lrrfip1 Lta4h
Ly6c1 Macrod2 Marveld1 Mcrip2 Metap1d Mettl1 Mfng Mia2 Micall2 Mkks mt-Nd3 Mus81 Mxra8 Napa NAT6 Nccrp1 Nck1 Nfkb2 Notch3 Notch4 Ntaq1 Nup35 Ogfod2 Ogfod3 P4hb
Pam Pcsk2 Pde4a Pecam1 Pepd Phlda1 Pim1 Pkib Pnpla2 Ppard Ppm1j Procr Prorsd1 Prr29 Prss53 Ptges3l Ptprb Pyurf Rabggta Raet1d Rbms2 Rfx2 Rgcc Rassf4 Rint1
Rnf183 Rnls Rpl3-ps1 Rpl30 Rpl35a-ps2 Rpl35a-ps3 Rpl35a-ps4 Rpl35a-ps6 Rplp0-ps1 Rps3a1 Rspo4 Rsrp1 Rtkn Rtn4rl1 Rundc3a Scamp4 Scarb2 Scrt1 Sdc4 Sdf2l1 Sec11a Sec11c Sfr1 Sgms2 Sh3bgr
Sh3gl1 Sik1 Six5 Slc16a8 Slc1a5 Slc35b1 Slc35c1 Slc35h1 Slc44a4 Slc5a9 Smim14 Spo11 Srpra Stk40 Sult2b1 Surf4 Syvn1 Tcn2 Tfg Thbd Them6 Thoc6 Ticam1 Tjp3 Tmbim1
Tmem107 Tmem120b Tmem158 Tmem176a Tmem176b Tmem218 Tmem39b Tmem41a Tpra1 Traf3ip2 Ttc39a Txnrd2 Ube2g2 Ube2l6 Ubl3 Ufm1 Upk3a Ushbp1 Yif1a Yrdc Zc3h10 Zfp133-ps Zfp511 Zfpl1 Zfyve21

Down-regulated or lower (249):
BC067074, Cntn1, Rgs12, Synpr, Dennd1a, Brip1, Frrs1l, Gm13410, Zik1, Gm6594, Tspyl3, Lzts3, Atp11c, Cwc22rt5, Casp8ap2, Tmem121b, Adam23, Rgs7bp, Cdk14, H3f3b, Vti1a, 5830417I10Rik, Zfp831, Erc2, Krt222,
Scml2, Ppm1e, Zfp619, Rtn1, D630045J12Rik, Basp1, Tspan18, Arhgap10, Gm5909, Slc45a1, Bub1, B4galt4, Gdap1, Eri2, Scn1a, Reep2, Galnt18, BC035947, Zfp939, Mcm6, Kcna4, Dzip1, Snap91, Eeig2, Saal1,
Chst2, GM21967, Cenpp, Cgas, Pacs1, Rnf187, Scn9a, Slf1, Pdik1l, Rtf1, Jmjd7, Prkaa2, Adgrb2, Uspl1, Aplp2, Trmt6, Nlgn3, Igdcc4, Usp32, Cwc22rt7, Zfp287, Mphosph9, Cwc22rt2, Ttf2, Cep250,
Aff3, Gm28042, Dbpht2, Nipa1, Rfwd3, Cdkl5, Elavl3, Adamts20, Gon4l, Rab35, Thap12, Gm4353, Acat2, Gjd2, Sardh, Tlcd5, Trpv2, Glrb, Tfpi, Camsap2, Zbtb41, Dip2a, Sgtb, Hs3st5, Mmp16,
Osbpl6, Celf1, Gm12804, Rims1, Tuba1b, Parpbp, Cwc22, Cwc22rt6, Pgap1, Gpr27, Gpam, Slc35f1, Cenph, A930004D18Rik, Tmem201, Gm5898, Nln, Atg12, Spata31f1b, Ndc1, Igsf10, Dsn1, Sptan1, Elovl2, Ppp1r26,
Ifnar1, Astn1, Pask, Pip4k2a, Cep128, Ncoa7, Xlr3b, Tmem267, Rad51ap1, Nudt21, Plxnc1, Hycc1, Map6d1, Ate1, Exoc3, Ankrd29, Gm5859, Cnot9, Cmah, Sptb, Cwc22rt1, Fbxo45, Fbxo21, E130308A19Rik, Dhfr,
Ankrd45, Dzip3, B3gat1, Ccdc82, Drp2, Slc27a4, Ppihl, Spr-ps1, Plxna3, Kcnd1, Vash1, Gtf2a1, Spc25, Cwc22rt3, Nusap1, Mcm3ap, Pnck, Papln, Gm10182, Gm7340, Csrnp2, Nxpe4, IL1F9, Ift70a2, 1700025G04Rik,
Syt16, Ccna2, Kirrel3, Itpka, Gm14401, Dcp2, Gm14150, Usp37, Caprin2, Zfp365, Cggbp1, Kif15, Erdr1x, Terf2ip, Bend4, Bbs1, 6030458C11Rik, Kpna2, Suv39h1, Gm14305, Cxadr, Atad5, Nlgn1, Bri3bp, Glis1,
Slc27a3, Epb41l2, Lrriq1, Dock11, Psip1, Amer3, Eif3s6-ps4, Fam131b, Tubb5, Plce1, Camta1, Gmcl1, Pdzd4, Pnma2, Prkaca, Ltk, Gm45015, Fam234b, Abi2, Gm14654, Ccp110, Nrip2, St8sia3, Necab1, Setx,
Gm8276, Ahcy, Usp22, 4930562C15Rik, Tacr1, Dnm1l, Mtcl2, Ap2a2, Asxl3, Ncam1, Zbtb10, Aox4, Hap1, Usp13, Cwc22rt4, Scn7a, Gnao1, Pygo1, Dcbld1, Donson, Gpc6, Frmpd1, Adgrl3, Minpp1

Study: GSE117549
